CRCGN012_HEPG2_24H:P02
Homo sapiens, Harmonizome dataset Carcinogenome Chemical Perturbation Carcinogenicity Signatures

3,3',5,5'-tetrabromobisphenol a 20.0 um perturbation at 24 h in HEPG2 (Carcinogenome)

Set type: small molecule perturbation
Association: gene-small molecule perturbation associations by differential expression of gene following small molecule perturbation
Measurement: gene expression by L1000 assay

Increased expression (43):
BACE2, CIAO3, RELB, RPL39L, KCNK1, CHMP6, MOK, CSK, EPHB2, MAP3K4, PPARG, PRKCH, JADE2, ABHD6, DIPK1A, P4HTM, GRWD1, NPDC1, GATA3, CRK, GPATCH8, NOSIP, CREG1, INPP4B, NUDT9,
SMARCD2, POU4F1, EDEM1, TERT, MAMLD1, MAPKAPK5, LRP10, MMAB, SHPK, DYNLT3, CYCS, WDTC1, BFSP2, AGPAT4, PIWIL2, LOC122526780, CASP10, ICAM1

Decreased expression (39):
- LDHD (lactate dehydrogenase D)
- ST6GALNAC2 (ST6 N-acetylgalactosaminide alpha-2,6-sialyltransferase 2)
- NUP93 (nucleoporin 93)
- CNDP2 (carnosine dipeptidase 2)
- GDF15 (growth differentiation factor 15)
- ZMIZ1 (zinc finger MIZ-type containing 1)
- LSM5 (LSM5 homolog, U6 small nuclear RNA and mRNA degradation associated)
- NGRN (neugrin, neurite outgrowth associated)
- CCDC86 (coiled-coil domain containing 86)
- SLC35F2 (solute carrier family 35 member F2)
- CDC20 (cell division cycle 20)
- ATP6V0B (ATPase H+ transporting V0 subunit b)
- CAB39 (calcium binding protein 39)
- ENOPH1 (enolase-phosphatase 1)
- GOLT1B (golgi transport 1B)
- HACD3 (3-hydroxyacyl-CoA dehydratase 3)
- HLA-DMA (major histocompatibility complex, class II, DM alpha)
- OXA1L (OXA1L mitochondrial inner membrane insertase)
- DDIT4 (DNA damage inducible transcript 4)
- CASP7 (caspase 7)
- SCAND1 (SCAN domain containing 1)
- PECR (peroxisomal trans-2-enoyl-CoA reductase)
- ALDH7A1 (aldehyde dehydrogenase 7 family member A1)
- VAT1 (vesicle amine transport 1)
- ZW10 (zw10 kinetochore protein)
- ICAM3 (intercellular adhesion molecule 3)
- RPS4Y1 (ribosomal protein S4 Y-linked 1)
- CXCL2 (C-X-C motif chemokine ligand 2)
- DECR1 (2,4-dienoyl-CoA reductase 1)
- WASHC4 (WASH complex subunit 4)
- ERBB2 (erb-b2 receptor tyrosine kinase 2)
- DYNLRB1 (dynein light chain roadblock-type 1)
- MAP4K4 (mitogen-activated protein kinase kinase kinase kinase 4)
- MSN (moesin)
- LSM8 (LSM8 homolog, U6 small nuclear RNA associated)
- EGF (epidermal growth factor)
- LSM6 (LSM6 homolog, U6 small nuclear RNA and mRNA degradation associated)
- CDC25B (cell division cycle 25B)
- HMG20B (high mobility group 20B)
